# CPC014 PC3 24H-s2001-10.0

Organism: Homo sapiens
Source: Enrichr library LINCS L1000 Chem Pert
Set type: genes differentially expressed after treatment with a drug or compound
Resource: https://clue.io/

Up-regulated or higher (49):
AAGAB, ADH5, ALDH1A3, APEH, ARF6, ARHGAP28, ASGR2, ASRGL1, ATP6V0C, BTF3P11, CA14, CBLL1, CLEC16A, COCH, COIL, CPD, DAPK1, DDB1, ECPAS, EPS8L1, EZR, FOXM1, GABRA6, HHLA1, IDUA,
IGHM, IGLV6-57, IL16, IMPG1, ISG20L2, KIAA0319L, MARS1, MVB12B, NPRL3, NR0B2, NT5C, NUDT21, PAX4, PLCE1, POU3F2, PRMT2, SIGLEC8, SNCA, SOS2, STUM, TBC1D1, ZFAND5, ZKSCAN5, ZNF10

Down-regulated or lower (81):
CASP2, RAI14, HADH, TMCO1, ZDHHC6, ARFIP2, AKAP17A, AGER, C6orf62, ALDH4A1, ZWILCH, CCDC92, ANXA11, BACE2, EXTL1, TMEM109, MAPKAPK5, HMGCS1, DR1, TPD52L2, EPB41L1, H2AC11, GJB5, FAM163A, CD24,
POLE2, ATP6V1C1, NR2F6, CD207, CD7, APC2, PRB1, COPS8, DSCR4, DUSP3, KCNB1, COPS7A, HMGCR, DENR, DNPH1, CDK19, TICAM1, CGREF1, ABCG1, EHMT1, LHCGR, ADSS2, DHRS2, LSR, ZNF586,
PIN1, ABCG4, MRPS16, ABR, METRN, DDX27, MAPKAPK2, ARHGEF18, CAMSAP1, CIB2, GNG12, GFI1B, RAB4A, CIRBP, TSEN2, MRPS2, DLEC1, COPS7B, RRP12, RETREG2, TFDP1, CFLAR, BCLAF1, CSTF1, C2CD2,
HFE, DNASE2, TSPAN6, CISD1, DOCK6, RRN3
